Ciclopirox_NCI-H460
Homo sapiens, Harmonizome dataset Tahoe Therapeutics Tahoe 100M Perturbation Atlas

Ciclopirox perturbation in NCI-H460 cell line (Tahoe Therapeutics)

Set type: drug perturbation
Association: gene-drug perturbation associations by differential expression of gene following drug perturbation
Measurement: gene expression by RNA-seq

Increased expression (100):
- IGFBP3 (insulin like growth factor binding protein 3)
- COL5A2 (collagen type V alpha 2 chain)
- PSD3 (pleckstrin and Sec7 domain containing 3)
- HSP90AA1 (heat shock protein 90 alpha family class A member 1)
- FTL (ferritin light chain)
- P3H2 (prolyl 3-hydroxylase 2)
- MT2A (metallothionein 2A)
- GAPDH (glyceraldehyde-3-phosphate dehydrogenase)
- PYGL (glycogen phosphorylase L)
- GDA (guanine deaminase)
- CD109 (CD109 molecule)
- PDLIM5 (PDZ and LIM domain 5)
- RPS6 (ribosomal protein S6)
- PABPC1 (poly(A) binding protein cytoplasmic 1)
- RPLP0 (ribosomal protein lateral stalk subunit P0)
- SLC39A8 (solute carrier family 39 member 8)
- PDE4D (phosphodiesterase 4D)
- MSN (moesin)
- CYP1B1 (cytochrome P450 family 1 subfamily B member 1)
- NUCKS1 (nuclear casein kinase and cyclin dependent kinase substrate 1)
- PM20D1 (peptidase M20 domain containing 1)
- ZEB2 (zinc finger E-box binding homeobox 2)
- KYNU (kynureninase)
- HSPD1 (heat shock protein family D (Hsp60) member 1)
- ATP2B1 (ATPase plasma membrane Ca2+ transporting 1)
- PTPN12 (protein tyrosine phosphatase non-receptor type 12)
- LRRFIP1 (LRR binding FLII interacting protein 1)
- TMX4 (thioredoxin related transmembrane protein 4)
- HNRNPA1 (heterogeneous nuclear ribonucleoprotein A1)
- DUSP4 (dual specificity phosphatase 4)
- RPL7A (ribosomal protein L7a)
- ASTN2 (astrotactin 2)
- PDE10A (phosphodiesterase 10A)
- EGR1 (early growth response 1)
- TNFAIP3 (TNF alpha induced protein 3)
- ESYT2 (extended synaptotagmin 2)
- LAMC1 (laminin subunit gamma 1)
- SLC7A2 (solute carrier family 7 member 2)
- RPL7 (ribosomal protein L7)
- EIF1 (eukaryotic translation initiation factor 1)
- SLC25A5 (solute carrier family 25 member 5)
- KRT19 (keratin 19)
- YBX3 (Y-box binding protein 3)
- PRKAA2 (protein kinase AMP-activated catalytic subunit alpha 2)
- DOCK5 (dedicator of cytokinesis 5)
- GRAMD1B (GRAM domain containing 1B)
- MFF (mitochondrial fission factor)
- ADARB2 (adenosine deaminase RNA specific B2 (inactive))
- SCARA5 (scavenger receptor class A member 5)
- RAB3B (RAB3B, member RAS oncogene family)
- TXNIP (thioredoxin interacting protein)
- PRKN (parkin RBR E3 ubiquitin protein ligase)
- PFN1 (profilin 1)
- RNF19A (ring finger protein 19A, RBR E3 ubiquitin protein ligase)
- PITPNC1 (phosphatidylinositol transfer protein cytoplasmic 1)
- SLF1 (SMC5/6 complex localization factor 1)
- RPL11 (ribosomal protein L11)
- RPS19 (ribosomal protein S19)
- PPIG (peptidylprolyl isomerase G)
- RGS2 (regulator of G protein signaling 2)
- KTN1 (kinectin 1)
- BCAR3 (BCAR3 adaptor protein, NSP family member)
- RASSF8 (Ras association domain family member 8)
- SLC25A3 (solute carrier family 25 member 3)
- NACA (nascent polypeptide associated complex subunit alpha)
- CENPF (centromere protein F)
- RPL37 (ribosomal protein L37)
- AKAP13 (A-kinase anchoring protein 13)
- ANXA1 (annexin A1)
- UBXN4 (UBX domain protein 4)
- RPS12 (ribosomal protein S12)
- TPI1 (triosephosphate isomerase 1)
- RPS14 (ribosomal protein S14)
- GPRIN3 (GPRIN family member 3)
- PSMA7 (proteasome 20S subunit alpha 7)
- RPS2 (ribosomal protein S2)
- LAMB1 (laminin subunit beta 1)
- PA2G4 (proliferation-associated 2G4)
- B2M (beta-2-microglobulin)
- CLU (clusterin)
- TGFBI (transforming growth factor beta induced)
- RPL17-C18orf32 (RPL17-C18orf32 readthrough)
- RPS4X (ribosomal protein S4 X-linked)
- GPAT3 (glycerol-3-phosphate acyltransferase 3)
- SNCA (synuclein alpha)
- WARS1 (tryptophanyl-tRNA synthetase 1)
- ITGA2 (integrin subunit alpha 2)
- CALM1 (calmodulin 1)
- CITED2 (Cbp/p300 interacting transactivator with ED-rich tail 2)
- ATRX (ATRX chromatin remodeler)
- ITPK1 (inositol-tetrakisphosphate 1-kinase)
- IFIT2 (interferon induced protein with tetratricopeptide repeats 2)
- MT1X (metallothionein 1X)
- DCBLD2 (discoidin, CUB and LCCL domain containing 2)
- PRKD3 (protein kinase D3)
- ATP5F1E (ATP synthase F1 subunit epsilon)
- PHLDB2 (pleckstrin homology like domain family B member 2)
- MYADM (myeloid associated differentiation marker)
- H3-3B (H3.3 histone B)
- RAD51B (RAD51 paralog B)

Decreased expression (100):
- HSPA5 (heat shock protein family A (Hsp70) member 5)
- HSP90B1 (heat shock protein 90 beta family member 1)
- PTMA (prothymosin alpha)
- CANX (calnexin)
- ASPH (aspartate beta-hydroxylase)
- RPS27A (ribosomal protein S27a)
- UBC (ubiquitin C)
- TMSB10 (thymosin beta 10)
- AHNAK (AHNAK nucleoprotein)
- HSP90AB1 (heat shock protein 90 alpha family class B member 1)
- NPM1 (nucleophosmin 1)
- PDIA4 (protein disulfide isomerase family A member 4)
- SCD (stearoyl-CoA desaturase)
- AGAP1 (ArfGAP with GTPase domain, ankyrin repeat and PH domain 1)
- VCL (vinculin)
- TM4SF1 (transmembrane 4 L six family member 1)
- MDM2 (MDM2 proto-oncogene)
- OGA (O-GlcNAcase)
- PDIA3 (protein disulfide isomerase family A member 3)
- KDM3A (lysine demethylase 3A)
- PDIA6 (protein disulfide isomerase family A member 6)
- CXCL8 (C-X-C motif chemokine ligand 8)
- RPS24 (ribosomal protein S24)
- HDLBP (high density lipoprotein binding protein)
- EEF2 (eukaryotic translation elongation factor 2)
- APP (amyloid beta precursor protein)
- PDE3A (phosphodiesterase 3A)
- ELL2 (elongation factor for RNA polymerase II 2)
- SQSTM1 (sequestosome 1)
- RPL4 (ribosomal protein L4)
- HLA-B (major histocompatibility complex, class I, B)
- RPL35A (ribosomal protein L35a)
- P4HB (prolyl 4-hydroxylase subunit beta)
- RAB1A (RAB1A, member RAS oncogene family)
- CDH13 (cadherin 13)
- TPT1 (tumor protein, translationally-controlled 1)
- DDX3Y (DEAD-box helicase 3 Y-linked)
- DENND1A (DENN domain containing 1A)
- BLTP2 (bridge-like lipid transfer protein family member 2)
- EIF4A1 (eukaryotic translation initiation factor 4A1)
- NT5C2 (5'-nucleotidase, cytosolic II)
- FUS (FUS DNA/RNA binding protein)
- IFRD1 (interferon related developmental regulator 1)
- TGFBR1 (transforming growth factor beta receptor 1)
- INTS6 (integrator complex subunit 6)
- SPOCK1 (SPARC (osteonectin), cwcv and kazal like domains proteoglycan 1)
- POLR2A (RNA polymerase II subunit A)
- VIM (vimentin)
- SLC25A36 (solute carrier family 25 member 36)
- PUM2 (pumilio RNA binding family member 2)
- RABGEF1 (RAB guanine nucleotide exchange factor 1)
- RPL34 (ribosomal protein L34)
- NALF1 (NALCN channel auxiliary factor 1)
- CALR (calreticulin)
- ACSL4 (acyl-CoA synthetase long chain family member 4)
- ENO1 (enolase 1)
- SOD2 (superoxide dismutase 2)
- ATP1B3 (ATPase Na+/K+ transporting subunit beta 3)
- EIF3A (eukaryotic translation initiation factor 3 subunit A)
- STARD4 (StAR related lipid transfer domain containing 4)
- USP9X (ubiquitin specific peptidase 9 X-linked)
- MATR3 (matrin 3)
- SPAG9 (sperm associated antigen 9)
- NFE2L2 (NFE2 like bZIP transcription factor 2)
- HNRNPA2B1 (heterogeneous nuclear ribonucleoprotein A2/B1)
- ZFAND3 (zinc finger AN1-type containing 3)
- UBR5 (ubiquitin protein ligase E3 component n-recognin 5)
- CNOT1 (CCR4-NOT transcription complex subunit 1)
- CTNNA1 (catenin alpha 1)
- MAP4 (microtubule associated protein 4)
- LRPPRC (leucine rich pentatricopeptide repeat containing)
- SEC31A (SEC31 homolog A, COPII component)
- PARD3 (par-3 family cell polarity regulator)
- P4HA1 (prolyl 4-hydroxylase subunit alpha 1)
- UBAP2L (ubiquitin associated protein 2 like)
- PCNX4 (pecanex 4)
- CLIP1 (CAP-Gly domain containing linker protein 1)
- ZC3H11A (zinc finger CCCH-type containing 11A)
- NUFIP2 (nuclear FMR1 interacting protein 2)
- BIRC6 (baculoviral IAP repeat containing 6)
- ACBD3 (acyl-CoA binding domain containing 3)
- DDX3X (DEAD-box helicase 3 X-linked)
- IGF1R (insulin like growth factor 1 receptor)
- LIMCH1 (LIM and calponin homology domains 1)
- CAMTA1 (calmodulin binding transcription activator 1)
- TBC1D22A (TBC1 domain family member 22A)
- STAU1 (staufen double-stranded RNA binding protein 1)
- HNRNPU (heterogeneous nuclear ribonucleoprotein U)
- ATP1B1 (ATPase Na+/K+ transporting subunit beta 1)
- CRIM1 (cysteine rich transmembrane BMP regulator 1)
- USP3 (ubiquitin specific peptidase 3)
- ERO1B (endoplasmic reticulum oxidoreductase 1 beta)
- PLCB4 (phospholipase C beta 4)
- GIGYF2 (GRB10 interacting GYF protein 2)
- VDAC1 (voltage dependent anion channel 1)
- WDR45B (WD repeat domain 45B)
- TFRC (transferrin receptor)
- SPDYA (speedy/RINGO cell cycle regulator family member A)
- RPL38 (ribosomal protein L38)
- G3BP1 (G3BP stress granule assembly factor 1)
